Organism: Homo sapiens
Source: Harmonizome dataset LINCS L1000 CMAP CRISPR Knockout Consensus Signatures
Set type: gene perturbation
Association: gene-gene associations by differential expression of gene A following perturbation of gene B
Measurement: gene expression by L1000 assay

Increased expression (249):
SERPINA1, PEG3, NRGN, RAD23B, NUSAP1, PCLAF, HACD3, LMNB1, HS2ST1, TFDP1, DCPH1, KIF20A, CA2, GUCY2C, FBXO21, CCNE2, CCNB1, VCAN, MYBL1, PRC1, NELL2, DHFR, MBOAT7, ANP32E, HMGB3,
CXCL12, SORL1, DDX21, LGALS2, CLEC11A, H2AZ2, AKAP7, TYMS, FUBP1, TSPAN5, EPCAM, LYZ, SSX2IP, SREBF1, RPS6KA5, ARHGAP32, PPBP, PDE8A, RRM2, OIP5, SFTPB, SMC1A, SCD, SUB1, POLE2,
PTGER3, FAM120A, KIF14, PSD3, GRB14, IGF1, SCD5, PRKACB, CDCA4, SPIN1, C7, TMT1A, CPS1, RCN2, RIDA, PLEKHA1, SPTSSA, XIC, MAN2A1, EPB41L4B, ANPEP, GTPBP8, FDX1, ADD3, FGG,
DLGAP5, PLEKHJ1, CEP43, CCNA2, ANXA6, CKAP2, DMXL2, S100A12, PCP4, SLC3A1, HNRNPA3, FCN1, ADORA2B, MPO, ARMC1, MCM4, CKS2, SCAMP1, CPOX, NCAPD2, CEP55, CHSY1, HELLS, TIA1, DEFA4,
MEX3D, DDAH1, ATAD2, NCAPG2, PRKCB, INSIG1, TMPO, ESR1, RNF138, LY75, ZBTB18, ADSS2, PRKAR2B, CHST2, PLOD2, AGPAT5, ADCY1, GOLGA8A, IDH2, SUCLA2, POSTN, CDA, MAGEA3, CAND1, PDP1,
SFTPA2, VSNL1, RBBP8, NPR3, NEK2, LMNB2, MAD2L1, LSR, NMU, SCGB1D2, NR1H2, AKR7A3, F13A1, KRT8, RPS17, SGK1, FBP1, COL3A1, PHACTR2, ATG3, PDIA3, OLFM4, SERP1, SLC37A4, GLS2,
SMC2, SDHD, SEC23A, CAMP, GINS1, NUDT21, HAL, IMPA2, RACGAP1, VPS28, NANOG, SNX7, DNAJC9, CTSB, KPNA3, ARMCX3, ERGIC2, CYP1A2, PXMP2, SLC24A3, KRT19, DLG1, MKI67, HMGN1, LRRC40,
AKAP11, DLD, ERLIN1, RUFY3, SRSF6, KCND3, IFI30, CDC7, VTCN1, NUCKS1, RAD21, GDF3, THY1, N4BP2L2, RNF130, DEPDC1, SLC39A6, PF4, GLG1, TRH, IARS2, HPRT1, PGAM1, GGH, CRTC3,
MCM6, CCL14, ADAM19, SLBP, SLC35A5, CNN2, CYP2B6, MAML1, SULT1A1, SIAH2, GABBR1, PCSK6, GMCL1, CLEC7A, LBR, SHTN1, RBM26, NBPF10, KIF11, AFG2B, MAP2K1, MAN1A2, PRDX3, PRMT2, SFTPC,
CYP2A6, RNASE2, SPINT2, DNMT1, POU5F1B, SLC35E2B, MMP9, DDHD2, GET1, LSM5, TTC3, IPO5, SUZ12, NPTX1, INSR, CD200, UNG, PLPBP, CDKN3, H2AX, SMC3, TSEN34, SLC2A3, ADI1

Decreased expression (250):
IFI27, HSPA1A, MX1, TM4SF1, SOX9, GPX3, GRB7, RNPS1, MMP10, IFI44L, CXCL1, FABP5, BHLHE41, APOD, PCOLCE2, CXCL5, TRIB2, HERC6, HSPB8, ATF3, HSPA2, FABP4, DEPP1, TUBB2A, IFIT3,
CFB, EIF1AY, ALDH1A1, FIS1, HMGCS1, CHAC1, UCHL1, OAS1, TSPAN8, RSAD2, IFIH1, CXCL6, AEBP1, CLEC3B, AHNAK2, CRYAB, SIK1, TCIM, CXCL14, SELE, PPP1R15A, RCAN1, SULT1C2, TUBB2B, CCN2,
HSPB1, KDM5D, IFIT1, ADIRF, SUPV3L1, SGCE, ISG20, MNAT1, L1CAM, EMP1, GPNMB, SLC12A2, SPRED2, AKR1B1, CXCL11, VWF, HERC5, BIK, AQP1, RRAGD, NEDD9, CLU, IRS2, SYNM, IFI44,
CSRP2, PXDC1, IGFBP6, UBE2L6, MMP3, BAMBI, CAVIN3, GSDMB, PEG10, GPC4, OAS2, RPS4Y1, DDIT3, SPRY1, RTP4, MLPH, PGAP3, OASL, CLIC5, PLVAP, GEM, BMP2, AGTR1, IFI35, TACC2,
MFAP5, TMEM100, NRCAM, MEOX2, NDRG4, ADH1B, AKR1B10, LGALS9, LYPD1, FGF13, YTHDF1, ALDH3A1, KHDRBS3, ACKR1, ACOT9, IFI6, GALNT14, GRN, BPGM, MX2, SYNPO, ASS1, COCH, NEBL, HSPA6,
RHOC, FAM107A, ANKRD10, ITGB4, DNAJB1, INPP4B, MET, IFRD1, LMCD1, PTPRN2, PSMD3, LBH, MXRA7, PPL, SP110, NUPR1, SCEL, MDK, MMP1, AKAP12, CLGN, DNAJC6, DRC9, SMS, SORBS1,
TMC5, ASAP2, TGM2, WARS1, GADD45A, CALCOCO2, CFH, SERPINB6, NEU1, TNFAIP2, TNIP1, SLC44A4, MVP, GNG11, TRIM29, CSTA, PMP22, NPIPB3, PDLIM4, CYP1B1, TMEM140, SPRY2, JAG1, SLC25A13, GSN,
EPHA2, KLF4, GPR137B, RIGI, TBC1D8, BAG1, BLVRB, IFIT2, FAM110B, MAD1L1, VWA5A, MED22, HMOX1, ARL4A, EGR1, CD58, SPOCK1, PDE4DIP, SLC38A6, AMDHD2, ADAMTS1, PARP12, LPIN1, IL1RN, EPYC,
SLC18A1, SIX1, GSDME, RGS5, VGLL4, SERTAD2, RAI14, PDGFRL, NUAK1, PLAAT3, CAPNS1, PDZD2, PLA1A, USP18, CTSK, ACP5, RNASE1, STX4, CRCT1, STON1, AZGP1, ROBO1, ATF4, POLR2D, AGR2,
HTR2B, JMJD6, CXCL10, ABLIM1, PIR, PNOC, MCAM, GMPR, CHRDL1, PSMB8, ASXL2, KLHL21, ACKR3, CEP15, MSMB, PCDH9, S100A11, ACBD3, TUFT1, VPREB1, CHIC2, ALOX15B, PLK2, COMP, IL15

Set: PDE7B
phosphodiesterase 7B. The 3',5'-cyclic nucleotides cAMP and cGMP function as second messengers in a wide variety of signal transduction pathways. 3',5'-cyclic nucleotide phosphodiesterases (PDEs) catalyze the hydrolysis of cAMP and cGMP to the corresponding 5'-monophosphates and provide a mechanism to downregulate cAMP and cGMP signaling. This gene encodes a cAMP-specific phosphodiesterase, a member of the cyclic nucleotide phosphodiesterase family.[provided by RefSeq, Apr 2009] (NCBI Entrez Gene Database, 27115)
Link: https://ncbi.nlm.nih.gov/gene/27115
